Organism: Homo sapiens
Source: Harmonizome dataset LINCS L1000 CMAP Chemical Perturbation Consensus Signatures
Set type: small molecule perturbation
Association: gene-small molecule associations by differential expression of gene following small molecule perturbation
Measurement: gene expression by L1000 assay

Increased expression (202):
ZDHHC17, TOR1AIP1, SMC5, KAT2B, CLCN5, WWOX, C1QA, NOVA1, PHLPP2, NR5A2, CHST11, P3H2, APOOL, FYB1, KCTD9, BTAF1, RARRES1, EIF2AK3, PHACTR2, STX12, C1QB, IMPA1, MAN2B1, STXBP3, SLC25A3,
CHFR, MORF4L2, CRABP1, STX2, FUBP3, MT1H, PSME4, GABARAPL2, IL6ST, GLOD4, TMEM38B, CILK1, AHI1, BLTP3B, MT1G, TAF1B, TMED5, GOSR1, ABCA8, KCTD3, HS2ST1, UBR2, TDG, APOBEC3B, MIS12,
DRC9, DENND1B, TWF1, LCP1, PANK3, NR4A3, METTL4, MAOB, GAA, HCFC2, UST, MOSPD1, CD4, GPN3, SBNO1, CD36, KCNK10, RADX, ARHGAP19, CRY1, SACS, RAB33B, TMEM131L, MOCS2, PKN2,
CDC73, TBC1D15, BIRC2, TRDMT1, OXSR1, PTBP2, ANK2, SLC30A10, SLITRK5, MEAF6, CCDC15, MFSD1, DCHS1, SLC9A2, TACC1, ADNP2, IFT27, NRAP, ERO1B, VCAM1, SNX10, ACAP1, RRP15, STAC, FPGT,
DICER1, PRPF18, RNF5, MT1HL1, SYCP2, ACHE, CD2AP, ARG2, SMPDL3A, CHUK, SEPTIN7, DMXL2, PPIP5K2, GMFB, YTHDC2, IL1R2, KLF12, ARF4, CNTRL, ARHGAP5, AKTIP, DDX3X, PMP22, TGFB2, PIGA,
TRIM24, PLK4, RALGAPA1, SCAPER, PUS7L, MAN1A2, BBS10, CAT, PAFAH1B1, MIR22HG, SNX16, OSTM1, UAP1, CPB1, RCAN1, UBE2D3, SPAG9, TRPC4, PTPRZ1, MKLN1, SYNM, AP1AR, PPARGC1A, ANKRD1, GFPT2,
PFKFB2, SHQ1, USP46, ATXN7L3B, MAP2K6, SH2B3, MBIP, SMC6, SEC23B, EXOG, SELE, GCG, ODR4, DHX29, HSPA2, ENPP4, ZNF518A, PIK3C3, MFAP3, BNIP3L, MAK16, BTBD7, CD7, CMA1, CCL8,
MYO9A, UGT2B4, HSDL2, C10orf88, AVPR2, MORC3, ZFAND6, SCN9A, EFCAB11, LRRC8B, USP36, MYL6, CCNA2, CENPQ, CSRP2, ROBO1, ZNF442, ENPP2, OPRPN, CMKLR1, EIF4A1, RB1CC1, FER, SEZ6L, DHRS7B,
CXCL13, NSUN6

Decreased expression (268):
CBR1 HSP90B2P ITGB5 STK25 NUP62 RASSF7 STX1A SPTBN2 PRKD2 PLXNB1 INF2 LIG1 PAQR4 THAP4 ABHD11 ETS2 UNC93B1 CPSF1 SLC35H1 BFAR GSTP1 KMT2A KIF3B ZFTRAF1 PRPF31
RPL29 DEAF1 LAMTOR2 SEMA3F LRPAP1 RPL19 DNAAF11 MUC16 GRINA CACNB3 CLDN3 HSF1 SCRIB TINAGL1 POLR2E XRCC1 CAPN10 TFAP2A PAX8 BDH1 FUZ ALKBH4 FBXW12 SH2D2A CDT1
CD70 NCAPD2 PORCN DCAF7 RPAP1 DDX56 TALDO1 NDUFA3 GTF2IRD1 C1orf35 E4F1 MEX3D TELO2 PILRB HDAC9 GTF2F1 OPHN1 SLC26A6 MGAT4B MCM7 SCD5 ITGA3 KIAA0319 U2SURP FBXL6
MRPS34 SSH3 SOX4 LAMA5 RNF185 GPAA1 EVPL PHLDA3 RPS20 PLEKHG3 DUSP4 ELOB DDN EMX2 NDUFS8 NT5E TCF3 L3MBTL1 RAE1 PAFAH1B3 B4GALT2 TFCP2 PSMD1 RIC8A BHLHE41
ITGB4 ABCB8 EPB41L1 FBXL18 RUVBL2 SDC1 PTDSS2 PKP3 RHOBTB2 PPL DTX4 TARS2 FARP2 EI24 IFT22 BLCAP LRRC41 ALG12 THOP1 RCC1 TEDC2 COPS7B MCF2L CRLF1 PMS2P5
C8orf44 NDUFV1 PRSS21 ZNF133 PUF60 SCEL ARHGEF5 EHMT2 VCP ZMAT4 STK16 HINT1 IFNB1 AMBRA1 CDC37 ORAI2 FAT2 FEV SLC25A6 CSNK1G1 COL7A1 HNRNPF PICK1 CPNE1 CALHM2
ZNF428 LRRK1 ABCC3 TPX2 DHX58 EYA2 AHNAK2 NDUFA10 NFRKB PDAP1 UBOX5 NELFCD THEM6 P2RX5 UNC119 UCHL1 SLC2A4RG FKBP2 ZNF611 GFRA1 HDLBP RPL18 PSMC3 DNAH7 FHIP2B
ALPK1 RIMBP2 AKR1C3 PLEC CORO2A KCNK15 LINC00474 COL10A1 HRAS CTNNBL1 CELSR1 FASTKD4 PLCG1 SYMPK COPS8 HAUS2 PPP5C LY6E NCR2 RNF25 ZNF7 CCDC85C ZNF787 SLC16A5 TOP6BL
TUBA4A RFC2 SIX5 SZT2 DDR1 SLC29A2 RAB3D RRP1 JAG2 SMARCD2 PTPRT TMEM8B CEP170B COG4 PGPEP1 ZNF224 DFFA ANAPC15 MMP14 HSPBP1 URM1 PIDD1 SH2B2 PLPPR4 ZNF135
CAMKV NQO1 INPPL1 ADRM1 MUC5B OBSL1 TPRA1 CSK TGIF2 PPP1R7 CCDC51 RNF31 RFXANK SFTPC GTF2I POLM INTS1 TNS4 EVX1 ATP5F1D ICAM3 ERAP2 RIPK4 SLC1A6 ARHGEF17
TUBG1 LRFN4 MOCS3 XRCC5 MGAT5 JAK3 PYGB EPHA1 ERGIC3 CTDSPL RPL10A PIK3R2 CCDC30 CUL1 AKR1B1 XYLT2 RPL3 HDAC6

Gene set: BRD-K49132774
